Genes Up-Regulated In HD Vs Control iPSCs After 130 D Of Differentiation GSE109534
Mus musculus, Enrichr library HDSigDB Mouse 2021

Study: GSE109534
Set type: gene signatures collected for Huntington's disease research
Resource: https://www.hdinhd.org/

Genes (10):
- Alg10 (ALG10 alpha-1,2-glucosyltransferase)
- Dhcr24 (24-dehydrocholesterol reductase)
- Fam72a (family with sequence similarity 72, member A)
- Fdft1 (farnesyl diphosphate farnesyl transferase 1)
- Garem1 (GRB2 associated regulator of MAPK1 subtype 1)
- H2bc18 (H2B clustered histone 18)
- Pla2g3 (phospholipase A2, group III)
- Rasl11b (RAS-like, family 11, member B)
- Rnf182 (ring finger protein 182)
- Shox2 (SHOX homeobox 2)
